Organism: Homo sapiens
Source: Harmonizome dataset Carcinogenome Chemical Perturbation Carcinogenicity Signatures
Set type: small molecule perturbation
Association: gene-small molecule perturbation associations by differential expression of gene following small molecule perturbation
Measurement: gene expression by L1000 assay

Increased expression (1000):
TRAPPC6A, LCN2, TCEA2, SLC27A3, GHR, MMP2, CEBPD, FBXL12, PTGS2, CHAC1, IFNAR1, TIMM22, RPL39L, MNAT1, HEBP1, BPHL, CSK, BZW2, CARMIL1, CIAO3, TENT4A, BTK, CCNA1, PAF1, FUT1,
BUB1B, MSRA, CCL2, MLLT11, IL1B, PLP2, SHB, EDEM1, FCHO1, PPP1R13B, EML3, FAIM, PRAF2, PRR15L, CAPN1, DFFA, PEX11A, GPC1, TERT, STK10, H2BC21, PLS1, SH3BP5, PRKCQ, PTK2B,
CPSF4, CCDC92, DPH2, SATB1, IPO13, UBQLN2, MAMLD1, PTPRK, CRELD2, KIFBP, IGFBP3, RAC2, ITFG1, SMIM40, PRKX, NMU, NFKBIE, TFAP2A, TRHDE, DNMT3A, BDKRB1, PARP6, HTRA1, COL4A1, SORBS3,
TIMM50, VAV3, FOS, MOB3B, RAB21, WASHC5, LOXL1, COQ8A, PDE5A, GFOD1, PTGS1, JCAD, ATP6V1B1, NANOS3, NOTCH1, FOXJ2, GRB7, PLA2G4A, RTL8A, UNC13A, ST3GAL5, SOCS2, NIT1, RAI14, RFTN1,
FZD1, KCNJ1, PRKAG2, PTMS, EPN2, TNFAIP8L2-SCNM1, DUSP4, KIAA0408, ARHGAP22, THSD4, FAM20B, CXCR4, PIK3CA, LPAR2, MEF2C, RIPK4, ENG, STARD8, CAMKV, NGRN, EMX1, KLHL1, SOX2, POLM, TLN1,
POLE2, INPP4B, S100A4, SUPV3L1, ARHGEF9, ALAS1, EGF, FGF18, ZSCAN9, KCNC4, SUGCT, CAMSAP2, ACVRL1, CHST4, STX4, PLEKHF1, TSC22D3, ARHGAP8, CCDC85B, AIPL1, CALM3, RIMBP2, TBXA2R, MAPK12, GPR176,
RGS19, ARMCX4, NACAD, PTGIR, FGFR2, SPON1, CBR1, MFGE8, E2F2, CTNND1, SQOR, ARL4C, PRKCI, AOC1, PTK2, CLIC5, APOBR, NUP62, SLC35A1, DUSP11, CSNK1E, ZNF580, ICAM5, NVL, EPN3,
TAF5L, EPAS1, PTPRU, DYRK3, ZNF514, PPFIBP1, ADGRG1, CAB39L, PTPN6, CD9, ANKRD6, SLC28A1, MTFR1, MOCS1, LIN7B, KCNIP2, TGFB3, SSTR2, NHLH1, TESK1, PPARD, SNX13, CRIP2, PTPN9, CLEC5A,
MED9, ARID5B, BNC1, GAS6, NT5E, MAPK11, CTSD, SYP, FANCE, PLSCR1, FAM234B, KIAA1614, GABRA4, SYNPO, MSLN, P4HTM, C5AR2, NISCH, TRIM13, SLC12A1, KL, KIF26B, EPS8L1, ROBO3, DCX,
GJB5, EYA3, GLT8D2, SIGLEC6, UMOD, MEST, NALF2, PLEKHG6, RMDN3, FGF5, NPHS2, CBFA2T2, MBD5, CCNK, EHD2, ARHGEF7, VASH1, ANKRD46, SUSD4, PSME3IP1, MUC16, PTPN1, STUM, TNFRSF11B, ATXN10,
HOXA1, CPLX3, NXF3, MUC1, ALX3, CATSPER2, PTPRN, ESRP1, IKBKB, EXO5, TAS2R4, COG2, SPINT1, HGSNAT, KHDRBS2, CD200R1, SNX7, CLDN16, LRFN3, INSIG1, FLT4, XRCC1, ZNF74, RPUSD2, LIN37,
CDH22, PMAIP1, NIPSNAP3B, SLC6A12, INA, RASA3, MRAS, INSM1, COPZ2, KCNK5, EXD3, AMELY, NKX6-1, PYDC1, TDRD12, TMEM158, ADAMTSL3, FAM246A, ISYNA1, RHEX, TP53BP1, AP3B2, RBPJL, ANKH, IKZF2,
IVNS1ABP, CORO1A, FGD1, HOXB2, WDR91, TAS2R10, TREM2, RASL11B, ABCF1, PLEKHG3, CKMT1A, HSF1, XPO7, CYCS, TNFSF18, DIPK2B, PRKG1, ZKSCAN3, GRIN2A, PTPN14, SHC3, MOGAT3, PPP1R1A, CCDC71, TCF7L1,
ILRUN, SPTBN2, NPHS1, HPCA, PAPSS2, LTB, TIMP2, CDC50B, SRI, MATCAP2, RFPL3, CA7, WNT4, CNOT3, CNTLN, CALCRL, BHMT, RASAL1, GATA6, ASMT, VAC14, IFT22, TMEM259, UNC5B, EXT1,
LY6H, L2HGDH, SDK2, SPEG, RAB36, CYP17A1, FGF23, ANO2, SCN3B, AKAP5, ACTL6B, DKK3, PLAU, BMPR2, NCK2, RTN2, INSRR, RBBP9, TSPAN12, HOXC4, PCSK2, KRT4, PMCH, ADCYAP1, AP3M2,
TULP3, ZIM3, GJD3, PROP1, EFNB3, WNT7A, CA4, SLCO1B1, SLC7A10, INTS9, PPM1E, OMD, HILPDA, MMP24OS, KIRREL1, CCNH, VSX1, PHF13, GBX2, FOXF2, SCN8A, ALG12, TGFBR2, SEPTIN5, KCNB1,
PTPN7, RAPGEF1, DGKB, ARHGAP25, SLC19A3, IDO1, SMNDC1, METRN, NPR1, B3GALT2, GPR18, BARX1, ZNF500, AMOT, EPB41L4A, PGAP4, BAMBI, CASP10, RAB33A, HPGDS, SLC2A11, SCN3A, KITLG, PPARG, KCNF1,
RGS10, GPR85, SLC25A12, GNAT1, ZNF221, HSF2BP, HSPB6, PCDH12, TCAP, LGALS9C, RUSC2, ZBTB7C, FERRY3, SLC27A6, ZFYVE9, TBX5, FMNL3, MYCL, SLC16A2, LRRK1, PSTPIP2, NCAPD2, CACNG3, CTBP2, CHRM2,
FOXD1, RPS5, TBC1D9B, COX16, TNFRSF11A, FCER1A, NHERF4, HCRTR1, COL8A2, PRELP, DENND1B, NNAT, CD300A, KCNH6, MYBL1, H2AJ, TNNT1, PHC1, LOXL2, PIGU, FRMPD4, IGFBP5, DUSP28, NHLH2, LDOC1,
NOX4, NEUROD1, TNFRSF6B, BCO1, C2CD2L, STC1, KCNB2, GUCY1A2, HERC2, RBM8A, AQP7, GHSR, YPEL5, MYOZ1, BAK1, GNL1, RPS6KA6, PDE9A, ZNF415, TACR2, KRT83, ELAC1, PRICKLE3, TBC1D17, JHY,
HABP2, ZNF362, NFKBIL1, FST, PDE6H, KCNA5, GRIN2B, TCP10L, AKT3, ARHGAP35, GPR21, REG1A, ERC1, SLC22A8, KCNJ5, TAS2R16, RGPD1, MYBPH, TBX6, THBS2, IFNA6, TRHR, PCLO, CRX, CEMP1,
PCDHA2, TOP6BL, NOPCHAP1, RB1, CNPY4, SPIN2A, A4GALT, OR5I1, NOTCH4, FLT1, EML1, RARG, CRLF2, ZNF34, PREX2, ZNF205, PCDHA9, GHRH, TAS2R3, EDC3, TREH, TMEM40, PTCD1, PDE1B, ZNF250,
SLC34A1, KRT32, IFT54, ACOT13, HLX, SIRPA, RIPK1, DGKA, ADH1A, HOXB3, PCDHGA11, HUNK, CAVIN1, ZFYVE21, WRNIP1, TPD52L2, VENTX, ST8SIA3, AP4E1, BACE2, SLC22A17, NXPH3, RAMP2, PRKAR2B, RFX3,
ZKSCAN8, TEK, ZFP2, BAIAP2, HAPLN1, ARHGEF4, HTR1E, FPR3, ATN1, NOL6, PRAMEF10, DNAJC17, CUBN, PLCB3, TBX1, GPATCH2L, ZG16, MEAK7, DNAJB5, IGFBP2, ZNF780B, KAT6A, ARMCX5-GPRASP2, CDK3, SERPINB2,
WNT7B, BMP5, CHKB, CHIC2, AMPD1, PID1, TUSC3, DOC2A, HTR3B, ZSCAN26, SPRYD7, CAMK1D, CACNA1C, CXCL2, HPSE, PPP2R5E, OR12D2, ZNF235, PRSS16, KLK15, SAMD4B, GJB4, EIF3G, CDC42EP1, ANKMY2,
TAF13, ZNF331, NEO1, VPS41, LYN, HEMK2, ZNF135, SLC22A2, CDKL3, EHF, PKD2L2, CYB561, RANBP3, PKDREJ, ENTREP2, LOC124904942, CPLANE1, TEX15, ST18, NHERF2, NPDC1, CCDC186, RGCC, COG7, ITIH1,
CHD9NB, FAN1, ADORA2A, DCC, VTCN1, RALYL, CLEC10A, FSCN2, ALPG, ANXA9, INKA2, PLN, ELMO1, NDST3, LOC124900193, SOSTDC1, DPYSL3, KCNA10, SLC9A3, POLL, ADRA2B, LIMS2, C2CD2, PLXNB1, ZNF234,
EYA2, NRGN, AKAP9, CA3, GNAT2, TNFSF12, GALP, VGLL1, CELSR1, TIMP3, CD83, HCN4, ZNF257, ADCYAP1R1, TM6SF1, ZFYVE26, ATP2B4, JAG2, CYSLTR1, UGT1A8, IER5, PRAMEF12, CDK5R2, TUBGCP4, ETV6,
PGBD5, ZXDB, ZBED2, TMEM35B, NXPH4, PXDN, SCRN3, CASS4, MMRN2, NMBR, SLC12A8, DAB2, HRK, SCNN1A, GBA3, XPNPEP3, ITGA1, MAPK7, PDGFRA, LDHB, KLHDC8A, PPP6R2, STIMATE, CHST12, ANGPTL2,
KIAA0930, LINC02854, LPAR3, HAO2, ATP2A3, ARNT2, SBDS, ZNF286A, CIDEA, LTC4S, IL25, H2BC14, CD101, LLGL2, CSNK1G1, LOC128966586, TIE1, B3GALT4, TMEM109, BCL11A, MMAB, CDC45, WDR7, UPB1, GCNT4,
SYNPO2, NR2E3, VPS35L, KCNG1, RAP1B, CSF1, MYCN, B3GNT3, TNFAIP1, ANKRD2, IFT140, SLC8A2, SCAI, MOK, SOX18, MEIS2, TAF2, IL36R, EMC10, RNF44, NRIP2, PODXL, ABHD6, ESR2, DYNC2I1,
PAPOLG, AVPR2, PTPN13, ADAM21, COLEC10, YKT6, KCNA1, DCSTAMP, LMAN1L, PNRC1, RNLS, TAPBP, HDAC9, ONECUT1, NEUROD6, HSFX2, KCNJ8, JADE3, IMPG2, AIFM2, GYPC, SLC22A6, MDFI, KALRN, BEST2,
LAPTM5, CACNA1F, PAFAH2, TMEM204, IL10RA, HSPB3, MYO16, ULBP1, XRCC3, TGFB1, MSR1, H2BC3, TFAP4, RAG1, CDKL1, FABP3, LMX1B, SLC18A3, ADAP2, POLR3C, TAS2R9, OCRL, ARHGAP28, RAPGEF3, HERC6,
LATS1, NCAN, HSPB7, INSL5, BAHD1, CHRNA10, CALHM2, FOXH1, ARL15, NTNG2, RRH, NPTX2, ABCC9, TES, FGF21, FAM3C, ZNF682, ZNF345, FRZB, PHACTR1, FAM149A, TASL, OR2C1, SYN1, HESX1,
MYOZ3, ARMC7, SNAI2, GYS2, NMUR1, PACC1, CBFA2T3, PLCH2, FGFBP1, H1-5, ZNF839, RNF19A, POU6F2, DEFA5, MRPS18C, OCA2, MAPK8IP2, SHISAL1, PLA2G2F, HELLS, L1CAM, H2BC12, FOLR3, GPRC5D, ZNF492,
ARHGEF17, MYCT1, TMEM212, PODNL1, ADCY6, MYOZ2, IRF9, CACNA2D1, CRB1, ERC2, TRIP6, TRIM46, LARP6, CNOT4, SLCO3A1, IL10RB, FN3K, MMP1, OR2B2, MCC, INHBC, FCGR2B, LYPD3, LOC102725023, PDE7B,
FJX1, EPHA3, HTR1A, STK38, OR10H3, CHRNG, DPYS, OR2H2, TAB1, RECK, DMTF1, THAP10, TTC23, PTP4A3, GDF3, SARM1, DTX2, SRD5A3, ROM1, MECP2, ZNF471, LEFTY1, MBD1, EFCAB6, PRSS23,
THRB, TFPI2, LAMP3, ADORA1, ACAN, RAB8B, ARHGEF11, THPO, USP29, RNF125, PPP1R10, ACE, PBLD, PITPNC1, CCDC198, FKBP6, CEACAM7, TNFSF9, MASP1, FBXO40, OR1E1, NCS1, WNT8B, GIPR, STON1,
MT-ND5, ITGA2B, RNF25, AFDN, STARD5, PLAAT2, SPAG8, EFNB1, RNF2, INHBA, GMPR, ZDHHC13, NPVF, SOX17, ANGPT2, STS, RGS16, VN1R1, SORCS3, S100A14, GJA9, BTC, RAD52, CALCR, HUS1,
IFT27, LPXN, ARL4D, GFI1B, GPR132, KIR3DL1, OTOR, VWA5A, GIT1, NEUROG3, WDR26, TP53I11, GFM1, OR7C1, LRRC17, TRPV6, EPYC, SLC17A5, CHRNB4, DSCC1, MMP9, ATG12, CCDC25, SST, MKRN3

Decreased expression (1000):
SLC35F2, USP6NL, RPS4Y1, STAMBP, B4GAT1, DHRS7, ETFB, HERPUD1, DSG2, GAA, ENOPH1, PUF60, CRYZ, BLMH, CD320, FASTKD5, TSEN2, SKIC2, GALE, CNDP2, PLOD3, TNFRSF21, LBR, RPIA, LRPAP1,
SNX6, CCP110, SDHB, MRPS16, ERO1A, EAPP, FOSL1, CDK4, RNASE7, CHPT1, EZH2, ANXA7, STK25, CLTC, IQGAP2, PSMD10, PARP1, ABCF3, ATP6V0B, CDC25B, LOC112694756, PPP2R3C, NNT, SACS, ANKRD10,
CASC3, HMGA2, BCL7B, MRPS2, AKR7A2, ZDHHC6, PIK3R4, GET1, LYPLA1, ZW10, G3BP1, ADO, HSD17B10, SCCPDH, PROS1, PCBD1, TMEM135, SELENOF, HMGCS1, PLEKHJ1, AKAP8, PSME1, MYC, CCNA2, AFG3L2,
RAB4A, TLR4, HYOU1, AKT1, AMDHD2, RNMT, CEMIP2, GNA11, AAR2, KLHL21, IARS2, MLEC, CRTAP, LYRM1, ALDH1A1, ZBTB11, AGA, YME1L1, BLVRA, ACOT9, C5, POLR1A, PRPF39, SLC35B1, NPR2,
BDH1, ENTPD6, CAPN7, SCAND1, BMP4, CASP3, SH3D19, NPC1, GNPDA1, ELAVL1, SRP54, TRPC4AP, ZBTB35, HDAC2, HDAC1, YTHDF2, ECD, ANKRD17, GMPPA, DCTD, TXLNA, VAT1, DAZAP1, HNRNPH2, DDB2,
UGT2B28, ID2, PEBP1, RMDN1, GLOD4, PRCP, RPS6KA1, STUB1, CYTH1, JPT1, SMC5, TCERG1, EED, JMJD6, QDPR, ATMIN, MRPL19, ARFIP2, IDE, MICALL1, KDM1A, DHX29, KDELR2, TOP2A, PSRC1,
PTER, CDA, PFKP, UBE2D1, PGM1, CRY1, CEBPA, OLA1, UBE2C, CCT7, P4HA2, UBE3C, IER3, KIN, SNX17, ERP29, RPS26, TMEM134, PTGES3, PGRMC1, GFUS, TBC1D3G, CMC2, RNF4, IBTK,
MBIP, PXMP2, AGTPBP1, STMN1, ATP13A2, ORMDL2, MELK, RALY, ABITRAM, CST3, RBM14-RBM4, FUBP3, ZNF443, DAG1, IFRD2, MGST2, ODAM, LRRC20, RBBP4, RSU1, ARHGAP12, NAE1, MAP3K4, RPP38, MED17,
BST2, CCDC90B, DYNLRB1, USP33, DTYMK, POLA1, KMT5A, CDK2AP2, SBNO1, COMMD3-BMI1, CDC123, YTHDF3, OTUD3, CTTN, SRSF8, SMCO4, SUV39H1, AXIN1, REV3L, RPS6KC1, WDR1, THUMPD1, PLOD1, RBKS, DDX5,
PRMT3, SLIT2, PAICS, SLC2A8, SNRPF, IST1, RPS6, BUD23, DNAJB2, APPL1, INTS3, ZCCHC24, AHCYL1, PARP4, MYCBP, STXBP3, DLGAP3, PPP1CA, BNIP3, CD59, FOXO4, CHEK2, EDF1, UPF2, IGF2BP2,
CENPN, COMMD3, CDK6, SEC61A1, ANAPC1, ZNF274, SUPT16H, NCOA6, VMP1, TMX1, SAA4, USP7, ATP1A4, TFB1M, CD151, BAG2, PTP4A2, GOLPH3, B3GAT3, FRG1, VAPA, COCH, FPGS, LASP1, BZW1,
KIF2C, USP1, PRKCZ, PMM2, PARP2, GUF1, BCLAF1, CD58, MAD2L1, ALDH18A1, CHSY1, OXSR1, USP22, IGFBP1, XPNPEP1, PSMB3, SRSF3, MCTS1, APOA1, GCSH, LGMN, DKK1, ABHD3, GTF2E2, ACAA1,
XPO6, TMEM123, CHI3L2, PMF1-BGLAP, LAMP2, TMED1, ARCN1, EPM2AIP1, AACS, RXYLT1, TRAPPC4, MEMO1, CNOT9, DIABLO, TIMM13, NINJ1, IFT25, NAP1L4, PAFAH1B3, NUBP2, TNIP2, CDKN2D, PMPCA, MAPK1IP1L, MAPK6,
PCDH9, PRPF18, ACTR6, UBB, KRT8, GCA, GTPBP6, JMJD1C, EPB41L2, CCT3, DYNC1H1, GTPBP4, NCOA4, PARG, TSPAN4, GCH1, TTC28, PIP4K2A, CHMP4B, RPL37, PCCB, DPY19L1, MPZL1, TSPAN3, UBE2NL,
EEIG1, SAP30, MARCHF7, DOLPP1, KAT8, SEC23A, DBF4, GDI2, ELOVL6, FAM111A, GRWD1, GRPEL1, GDE1, DMAC2L, MBNL3, EMID1, SLC39A6, SLC19A2, ANXA5, SLC5A6, SERPINA3, COPB1, PGC, PTPN12, MTX1,
UGDH, ARPP19, UBP1, LRP10, GGNBP2, SULT1A2, CORO1C, PIGT, CRISPLD2, ISCA1, TXNL4B, GMPPB, IDI1, APOH, MRPL23, WAPL, SEC16A, HSPD1, HPD, POLD4, AZIN2, NUP54, TBC1D16, CDK1, STIM1,
ORM2, ZZZ3, YRDC, MAGEA1, TAF1D, CDC20, MSX1, PRPS2, ENDOG, TCIM, NUDC, FAM216A, HPRT1, SSNA1, AGPAT5, NEDD8, COQ2, PMP2, ABL1, COLGALT1, ITPR2, RPS6KA3, SERPINC1, CH25H, PTS,
RBM7, NAPG, GPN3, ZNF556, HNRNPR, STT3A, EFNA4, PHYH, PAQR3, CDC42, HEATR3, GRSF1, GNG5, PIGK, SEC31A, PPP4R1, PKIG, TIMM23, UTP20, DNAJC10, XPOT, RETSAT, CDR2, MYDGF, HACD2,
PIP4K2B, TAGLN, IMPA2, SEH1L, AASDHPPT, PICALM, MEX3C, HAPSTR1, BPNT1, BAZ1A, SLC25A46, SLC22A3, MACIR, DNAJC8, TM4SF5, KIF16B, EIF4B, PYCR1, ACP6, AKR1B10, CLCN3, MRFAP1L1, ASF1B, ARFGAP3, UBA6,
SREK1, APOC3, ARL6IP1, DDB1, PHGDH, CUL4A, RNPS1, TACC3, MUL1, ITGAV, ARHGAP19, KANSL1, RHOB, POLR2I, HSD17B11, CETN3, DGKD, GAS7, ELF2, SEMA3B, IGF2R, G3BP2, PAQR6, SLC39A4, KRT10,
ZNHIT6, TTC1, ARGLU1, NRBF2, RFK, KIF1B, ACSL1, WSB2, EDC4, ATOX1, PRDX1, SPTSSA, PLK1, TMEM126B, ABAT, MAEA, SMG5, CDC50A, EPRS1, PIP5K1B, GCFC2, GLRX, LOC100533997, SMARCA4, S100B,
PYGB, SOAT1, EBNA1BP2, DHCR24, RIOK3, MED28, EIF4EBP1, SSUH2, POLR2D, PLCG1, CCND1, ADAM10, SERP1, ABCB6, SMPDL3A, RALB, ACSS3, TMED5, PLEKHB1, SPTAN1, BIRC2, FNBP4, LRIG1, AZGP1, ASPSCR1,
CCDC59, ARL5A, FUCA1, SMN2, CYP24A1, ZNF761, SRSF10, PPM1H, PDK3, ATF6, GPD1L, MSMO1, EIF3B, DCPS, GCNT3, ARPC5L, EXOSC9, ETV4, LACTB2, PPFIBP2, CKAP5, ZNF593, DENR, SELL, LOC124908558,
SSR2, VCP, SERBP1, RPS15A, ZEB2, DTNA, AGMAT, HNRNPF, SNRPG, ATP6V0E2, HSPA14, PDIA5, PCTP, LTF, MRPS7, WDR11, PA2G4, TARBP2, PLP1, IKBKG, MICU2, SMCHD1, CDC6, UTP11, CD164,
TERF2IP, TOMM34, ZNHIT3, YWHAB, CPPED1, CARS2, LHPP, DUSP14, ING3, VDAC2, RPS25, KLC1, NOLC1, LYPLA2, BOLA2B, FBXO5, PEX10, OXSM, IGHMBP2, TM9SF2, HNRNPD, SLC37A4, COG4, WRAP73, MAP3K1,
DPM2, MIS12, RCC1, ARMCX6, PRPF19, SRSF9, BIRC5, TFAM, BNIP3L, EIF4G1, NFIL3, SNX24, RFC2, NIP7, MZT2B, COIL, ATP1B1, DHX15, RPS8, SUB1, SORL1, CMPK1, JADE1, PSMD3, CDH2,
SS18L2, PRKDC, CKS1B, GPC3, MLLT10, NXPE3, RPA3, PDCD6IP, MTG1, MAGEA11, TPM1, RUVBL1, SYNGAP1, SEC23IP, SAR1B, FKBP3, RFX7, LSG1, SNAPC1, KAT5, MUC7, MTTP, SCAF8, FAM174C, DHRS11,
RELB, BMS1, ETNPPL, ARID4B, PDSS1, APOO, PPIF, ATG9A, CYB5A, ZPR1, MAGED1, TRIM9, ERH, AGPS, UTP18, SMAD2, CNPY2, GADD45B, UBE2N, NFS1, ABCC2, CDKN2AIP, WEE1, CASP9, MTPAP,
PPM1G, AP1AR, GOLGA3, CLTA, MAPKAPK2, COASY, SARAF, SERPIND1, FBXO11, GRAMD1B, ECI2, MID1IP1, PSMD9, GTF2A2, MEAF6, DHRS2, RHOT1, ASCC3, TUFM, COMMD8, P2RX4, CHUK, TUBA3E, TMED2, CDIPT,
GMDS, ATP6V1G1, NUDT19, HMMR, NAA35, CAPZB, GPM6B, NSMF, RPS2, DNAJC1, FGG, GPATCH3, PPP1R14B, RBM15, BNIP2, PTCD3, EIF2AK3, RPL23A, BCL10, REST, UBE4B, MRPL48, PLIN3, ANXA3, APLP2,
GLB1L2, SPAST, RAB22A, ABCE1, DDX46, ACOX3, PRPF3, PRNP, NPC2, LCK, RPL39, PEF1, DHCR7, TRIM37, ELOA, TGFBR3, MLH1, EXOSC10, IL17B, CNPY3, NCOA1, CTNNAL1, CSE1L, POMGNT1, GATB,
PYGL, RPL41, CCL18, RNF38, RPLP0, NEK4, LSM6, POLR2G, FKBP11, TMBIM6, TRAPPC3, RPAP3, RBM6, GALNT2, INSL4, COMMD1, HMGCL, CSF2, MED4, OAZ1, EIF4G3, CCNT2, GPBP1L1, PCF11, HSD17B7,
SOCS6, GALNT10, MARCKSL1, HSPE1, MRPL3, NHERF1, LDLR, NIPSNAP1, UBE4A, CEP43, NUP98, NDC1, NOP14, UBL3, TLCD3A, TRAF1, DDX1, PSMB4, BLOC1S1, CD3D, SORD, USPL1, NPY, NSD2, TOP1,
FAM53C, WDR37, POLR2F, MAGEA12, TMEM38B, WDR43, MFN1, ECHDC1, CTSH, THADA, RPL7, KLHL2, INPP1, USP24, DRAP1, KYAT1, ACOT8, CPSF6, CCL21, ABHD4, CENPX, HACD3, PAIP1, EIF4E, RPS29,
RASSF1, ANP32E, FTL, SLC47A1, LAGE3, SEC24C, RCN1, PARN, TSPAN8, HBEGF, SUZ12, APOA2, MSL2, CADPS2, PFAS, GSK3B, DLAT, PPP1R8, ATIC, SRC, DNAJB14, RELN, COX17, PPA2, SETX,
TMED7, INTS13, UFL1, PYROXD1, EEF1A1, MTCH2, EPHA2, SPINK2, SPHK1, UQCRH, SLC67A1, TBK1, CTBS, PPP3CA, KDM3A, NACC2, MAGEA2B, PCBP3, MTCL1, ATP5ME, HSPA4L, DPM1, SFPQ, NELFA, DSTN,
SLC33A1, CCL13, RPS18, THAP12, PPA1, IP6K2, SF3B5, RBM39, PSME2, TMEM186, ANAPC5, KIF5C, PABPC1, RNF103, FAH, ORM1, XPO1, TMEM33, SPDEF, TRIP12, ZFYVE16, FNDC3A, ICAM3, NR1D2, TBP,
IDH3A, RPH3A, C1QA, SLC30A10, SYNGR2, RAN, CBLL1, CHFR, RPS23, AP2M1, CPB2, APOBEC3A_B, TTC31, PSMA6, SEC13, HNRNPDL, ZFX, SQSTM1, RHOC, TRA2B, SDHD, SPCS3, PTGDS, PUS1, ECT2,
NRDC, ZNF518A, STK26, MACF1, SPTLC1, ARL6IP4, NCLN, RIOX2, SLC30A9, PPIH, DGUOK, IPO5, DDX3Y, COPZ1, SEPTIN6, THRAP3, TFPI, ATP5MC1, ZDHHC3, GALNT15, WASHC3, TASOR2, AHSG, RNFT1-DT, POLA2,
PUM2, GAK, ATP5IF1, RMND5A, SNX5, MZT2A, PSMC6, SRPRB, KPTN, MCM10, TSPAN6, NFKBIA, USP14, STIL, VWA1, RBFA, TWF2, NLRP4, TLE1, RPS3A, MACROD1, KIF5B, KHDRBS1, SRP72, MUTYH

Set: CRCGN014_HEPG2_24H:J18
kepone 21.2 um perturbation at 24 h in HEPG2 (Carcinogenome)
